Gene set: AA-83-TW85_0.01uM
Species: Homo sapiens
Database: Harmonizome dataset NIBR DRUG-seq U2OS MoA Box Gene Expression Profiles
Description: Dose=0.01uM, 1,2-Dihydro-3H-naphtho(2,1-b)pyran-3-one, Histone Deacetylase SIRT2 Inhibitors targeting SIRT2 (Novartis, 5269)
Link: https://pubchem.ncbi.nlm.nih.gov/compound/5269
Set type: drug perturbation
Association: gene-drug perturbation associations by differential expression of gene following drug perturbation
Measurement: gene expression by RNA-seq

Increased expression (6):
ADGRA1 RPS16 RNASEK FAU RPLP1 MRPL52

Decreased expression (22):
RBM15B GMPPB PPP1CA CCDC85C CLU DHRS2 ABHD14A-ACY1 PSMB8 GPRC5A SLPI FASN SUPT6H ERG28 CHMP1A PPIB GABARAP PCSK1N SLC5A6 GRN PDIA4 PMEPA1 P4HB
